Gene set: MGS903 Murine age6wk gastroc mdx v WT E-MEXP-1623
Species: Mus musculus
Database: Enrichr library SysMyo Muscle Gene Sets
Study: E-MEXP-1623
Set type: genes differentially expressed in disease samples or models against controls
Resource: http://sys-myo.rhcloud.com/

Up-regulated or higher (142):
Abcg3, Abracl, Adgre1, AI839979, Aif1, Aif1l, Akr1b8, Alox5ap, Ankrd1, Apoc2, Arl6ip5, B3glct, Baiap2l1, Bcam, C1qa, C1qc, C3ar1, Casp1, Ccl5, Ccl8, Ccr2, Ccr5, Cd68, Cd74, Cdk6,
Chrna1, Chrnb1, Cilp, Ckap2, Clec4a3, Clec4n, Clic1, Col5a2, Col8a1, Copg2, Ctss, Cyp3a44, Dab2, Depdc7, Epsti1, Espl1, Exoc3l4, F2r, Fbxo5, Fcer1g, Fcgr1, Fhit, Fhl1, Fyb1, Gmpr2,
Gpr34, H2-Aa, H2-Ab1, H2-Eb1, Haus8, Hck, Hs6st2, Icam1, Iffo1, Ifi27, Ifih1, Iqsec3, Irf7, Lacc1, Lamtor3, Lcn2, Lgals3, Lgmn, Lig1, Lrrn1, Lst1, Ly86, Lyz2, Med18, Mid1ip1,
Mpeg1, Mrc1, Ms4a6b, Ms4a6c, Mt3, Mthfd1l, Myh3, Mymk, Mymx, Myom3, Nab2, Nav3, Ncoa7, Nipsnap3b, Nnt, Nrm, Pcbd1, Pf4, Pirb, Pak1, Plac8, Plcg2, Ppp1r18, Ppt1, Praf2,
Prg4, Cap1, Prune2, Psat1, Psmg4, Rab31, Rab8b, Rgs10, Rrm2, Runx1, S100a13, S100a4, Serpina3n, Spp1, Shtn1, Sln, Smim3, Smpdl3b, Snai2, Snx1, Snx17, Spaca9, Tagln2, Tal2, Tceal9,
Timp1, Tlr1, Tlr13, Tmem176a, Tmem176b, Tmem37, Tmem62, Tnnt2, Ttc5, Ttc9, Ulk3, Unc93b1, Wdfy1, Wdfy4, Wfdc17, Zfp691, Zswim6
